# Valdecoxib_CHP-212

Organism: Homo sapiens
Source: Harmonizome dataset Tahoe Therapeutics Tahoe 100M Perturbation Atlas
Set type: drug perturbation
Association: gene-drug perturbation associations by differential expression of gene following drug perturbation
Measurement: gene expression by RNA-seq

Valdecoxib perturbation in CHP-212 cell line (Tahoe Therapeutics)

Increased expression (100):
- AKAP12 (A-kinase anchoring protein 12)
- HSP90AB1 (heat shock protein 90 alpha family class B member 1)
- SYT1 (synaptotagmin 1)
- FAM13A (family with sequence similarity 13 member A)
- NPM1 (nucleophosmin 1)
- PABPC1 (poly(A) binding protein cytoplasmic 1)
- GBE1 (1,4-alpha-glucan branching enzyme 1)
- UBR5 (ubiquitin protein ligase E3 component n-recognin 5)
- SCN9A (sodium voltage-gated channel alpha subunit 9)
- DST (dystonin)
- PDE3A (phosphodiesterase 3A)
- CANX (calnexin)
- DPH6 (diphthamine biosynthesis 6)
- PLAT (plasminogen activator, tissue type)
- AKT3 (AKT serine/threonine kinase 3)
- RBPJ (recombination signal binding protein for immunoglobulin kappa J region)
- NRIP1 (nuclear receptor interacting protein 1)
- DTNA (dystrobrevin alpha)
- SEPTIN9 (septin 9)
- FNDC3B (fibronectin type III domain containing 3B)
- KDM4C (lysine demethylase 4C)
- NAMPT (nicotinamide phosphoribosyltransferase)
- EPHA3 (EPH receptor A3)
- PGK1 (phosphoglycerate kinase 1)
- HSPD1 (heat shock protein family D (Hsp60) member 1)
- ZCCHC7 (zinc finger CCHC-type containing 7)
- SH3RF1 (SH3 domain containing ring finger 1)
- ITPRID2 (ITPR interacting domain containing 2)
- CALU (calumenin)
- TRIO (trio Rho guanine nucleotide exchange factor)
- LINGO2 (leucine rich repeat and Ig domain containing 2)
- LIMCH1 (LIM and calponin homology domains 1)
- DLC1 (DLC1 Rho GTPase activating protein)
- ANKRD17 (ankyrin repeat domain 17)
- PKM (pyruvate kinase M1/2)
- UNC5C (unc-5 netrin receptor C)
- PRKAR1A (protein kinase cAMP-dependent type I regulatory subunit alpha)
- CD46 (CD46 molecule)
- SLC38A2 (solute carrier family 38 member 2)
- MYO9A (myosin IXA)
- ARRDC3 (arrestin domain containing 3)
- TRPM7 (transient receptor potential cation channel subfamily M member 7)
- CADM2 (cell adhesion molecule 2)
- CD55 (CD55 molecule (Cromer blood group))
- ANGPT1 (angiopoietin 1)
- AGAP1 (ArfGAP with GTPase domain, ankyrin repeat and PH domain 1)
- REV3L (REV3 like, DNA directed polymerase zeta catalytic subunit)
- ARHGEF12 (Rho guanine nucleotide exchange factor 12)
- MEIS2 (Meis homeobox 2)
- B4GALT5 (beta-1,4-galactosyltransferase 5)
- PTK2 (protein tyrosine kinase 2)
- BRWD1 (bromodomain and WD repeat domain containing 1)
- ST6GALNAC3 (ST6 N-acetylgalactosaminide alpha-2,6-sialyltransferase 3)
- HMGA2 (high mobility group AT-hook 2)
- SGIP1 (SH3GL interacting endocytic adaptor 1)
- ENO1 (enolase 1)
- RTN4 (reticulon 4)
- HIF1A (hypoxia inducible factor 1 subunit alpha)
- NUP58 (nucleoporin 58)
- GULP1 (GULP PTB domain containing engulfment adaptor 1)
- LRBA (LPS responsive beige-like anchor protein)
- UBE2K (ubiquitin conjugating enzyme E2 K)
- HELZ (helicase with zinc finger)
- PICALM (phosphatidylinositol binding clathrin assembly protein)
- ZFC3H1 (zinc finger C3H1-type containing)
- HNRNPK (heterogeneous nuclear ribonucleoprotein K)
- STAC (SH3 and cysteine rich domain)
- PELI1 (pellino E3 ubiquitin protein ligase 1)
- SNX13 (sorting nexin 13)
- NBAS (NBAS subunit of NRZ tethering complex)
- SCG2 (secretogranin II)
- ZNF148 (zinc finger protein 148)
- DCAF8 (DDB1 and CUL4 associated factor 8)
- AQR (aquarius intron-binding spliceosomal factor)
- AHR (aryl hydrocarbon receptor)
- VEGFA (vascular endothelial growth factor A)
- PSME4 (proteasome activator subunit 4)
- SPAG9 (sperm associated antigen 9)
- CADM1 (cell adhesion molecule 1)
- PDE4D (phosphodiesterase 4D)
- SCAF11 (SR-related CTD associated factor 11)
- NDRG1 (N-myc downstream regulated 1)
- ANK2 (ankyrin 2)
- MGAT5 (alpha-1,6-mannosylglycoprotein 6-beta-N-acetylglucosaminyltransferase)
- FAM162A (family with sequence similarity 162 member A)
- SKIC3 (SKI3 subunit of superkiller complex)
- ERGIC2 (ERGIC and golgi 2)
- JMJD1C (jumonji domain containing 1C)
- UBE2G1 (ubiquitin conjugating enzyme E2 G1)
- UHMK1 (U2AF homology motif kinase 1)
- GPC5 (glypican 5)
- VMP1 (vacuole membrane protein 1)
- SBNO1 (strawberry notch homolog 1)
- ADGRB3 (adhesion G protein-coupled receptor B3)
- CDK19 (cyclin dependent kinase 19)
- DIAPH2 (diaphanous related formin 2)
- MEF2A (myocyte enhancer factor 2A)
- MMP12 (matrix metallopeptidase 12)
- LAMC1 (laminin subunit gamma 1)
- RAB6A (RAB6A, member RAS oncogene family)

Decreased expression (100):
- IGF2 (insulin like growth factor 2)
- DDX1 (DEAD-box helicase 1)
- VCL (vinculin)
- LSAMP (limbic system associated membrane protein)
- RPL19 (ribosomal protein L19)
- HNRNPA2B1 (heterogeneous nuclear ribonucleoprotein A2/B1)
- TRIB2 (tribbles pseudokinase 2)
- RPL34 (ribosomal protein L34)
- RPL38 (ribosomal protein L38)
- RPL23 (ribosomal protein L23)
- PTMA (prothymosin alpha)
- EGR1 (early growth response 1)
- HSP90AA1 (heat shock protein 90 alpha family class A member 1)
- ACTG1 (actin gamma 1)
- TMSB10 (thymosin beta 10)
- GNAS (GNAS complex locus)
- RPLP1 (ribosomal protein lateral stalk subunit P1)
- LRFN5 (leucine rich repeat and fibronectin type III domain containing 5)
- TPM4 (tropomyosin 4)
- VIM (vimentin)
- NALF1 (NALCN channel auxiliary factor 1)
- COL4A2 (collagen type IV alpha 2 chain)
- RBMS3 (RNA binding motif single stranded interacting protein 3)
- GAPDH (glyceraldehyde-3-phosphate dehydrogenase)
- RPL35A (ribosomal protein L35a)
- CALD1 (caldesmon 1)
- FBXO11 (F-box protein 11)
- HNRNPC (heterogeneous nuclear ribonucleoprotein C)
- THBS1 (thrombospondin 1)
- GLCCI1 (glucocorticoid induced 1)
- S100A6 (S100 calcium binding protein A6)
- NSMCE2 (NSE2 SUMO ligase component of SMC5/6 complex)
- SDK1 (sidekick cell adhesion molecule 1)
- IER3 (immediate early response 3)
- CHD9 (chromodomain helicase DNA binding protein 9)
- ZSWIM6 (zinc finger SWIM-type containing 6)
- GPATCH8 (G-patch domain containing 8)
- RPS16 (ribosomal protein S16)
- RBFOX2 (RNA binding fox-1 homolog 2)
- FTL (ferritin light chain)
- RPL27 (ribosomal protein L27)
- MARCKS (myristoylated alanine rich protein kinase C substrate)
- RPL13A (ribosomal protein L13a)
- KHDRBS1 (KH RNA binding domain containing, signal transduction associated 1)
- ZNF33B (zinc finger protein 33B)
- ZMIZ1 (zinc finger MIZ-type containing 1)
- NFKBIZ (NFKB inhibitor zeta)
- SQSTM1 (sequestosome 1)
- TIMP3 (TIMP metallopeptidase inhibitor 3)
- TPT1 (tumor protein, translationally-controlled 1)
- RIGI (RNA sensor RIG-I)
- IGF1R (insulin like growth factor 1 receptor)
- PDE10A (phosphodiesterase 10A)
- RPS24 (ribosomal protein S24)
- SLC6A6 (solute carrier family 6 member 6)
- RPS3 (ribosomal protein S3)
- GPHN (gephyrin)
- AUTS2 (activator of transcription and developmental regulator AUTS2)
- EIF1 (eukaryotic translation initiation factor 1)
- TPM1 (tropomyosin 1)
- SEPTIN2 (septin 2)
- TRIP12 (thyroid hormone receptor interactor 12)
- NUB1 (negative regulator of ubiquitin like proteins 1)
- COL6A1 (collagen type VI alpha 1 chain)
- NUFIP2 (nuclear FMR1 interacting protein 2)
- RPL17-C18orf32 (RPL17-C18orf32 readthrough)
- DSTN (destrin, actin depolymerizing factor)
- LMNA (lamin A/C)
- LRP1B (LDL receptor related protein 1B)
- CCAR1 (cell division cycle and apoptosis regulator 1)
- DISP1 (dispatched RND transporter family member 1)
- CUL3 (cullin 3)
- ZNF207 (zinc finger protein 207)
- RPL39 (ribosomal protein L39)
- FUS (FUS DNA/RNA binding protein)
- INO80 (INO80 complex ATPase subunit)
- PAN3 (poly(A) specific ribonuclease subunit PAN3)
- MED13 (mediator complex subunit 13)
- SAMD4B (sterile alpha motif domain containing 4B)
- RPLP2 (ribosomal protein lateral stalk subunit P2)
- YTHDF3 (YTH N6-methyladenosine RNA binding protein F3)
- SLC16A3 (solute carrier family 16 member 3)
- PRKRIP1 (PRKR interacting protein 1)
- RPL36 (ribosomal protein L36)
- MLLT3 (MLLT3 super elongation complex subunit)
- RPS27A (ribosomal protein S27a)
- MORC3 (MORC family CW-type zinc finger 3)
- CFDP1 (chromatin remodeling protein CFDP1)
- PDZRN3 (PDZ domain containing ring finger 3)
- KDM5B (lysine demethylase 5B)
- MYO6 (myosin VI)
- EHMT1 (euchromatic histone lysine methyltransferase 1)
- ASPM (assembly factor for spindle microtubules)
- RFX3 (regulatory factor X3)
- H1-0 (H1.0 linker histone)
- RPL28 (ribosomal protein L28)
- AGO3 (argonaute RISC catalytic component 3)
- FAM107B (family with sequence similarity 107 member B)
- IGFBP4 (insulin like growth factor binding protein 4)
- MBTD1 (mbt domain containing 1)
